Organism: Homo sapiens
Source: Enrichr library LINCS L1000 CRISPR KO Consensus Sigs
Set type: genes differentially expressed after knockdown, knockout, mutation or overexpression of the named gene
Resource: https://maayanlab.cloud/sigcom-lincs/#/Download

Up-regulated or higher (246):
MDFIC, LMO4, CIAO3, DCXR, SLC4A1, LPGAT1, HIRA, NRGN, NME4, SORL1, PNMA8A, CLEC11A, CRAT, PCCA, PARM1, XYLT1, CHSY1, PIR, TLE4, PTPN4, IKZF1, VCAN, TCF7, PF4, HOXC6,
GPX2, DUT, SFRP1, IGFBP2, ALDH1A2, KRT13, IGFBP5, OLFM4, KLRB1, CRYBG1, LMNB1, NUDT11, SELL, TSPAN7, F12, TST, RPS26, LEF1, DET1, SPOCK1, SYNE2, MSMB, ELOVL6, CXCL5, ASRGL1,
PRAME, MAGEA3, ROBO1, MS4A1, TAF15, RBM3, BCR, IDH2, HEPH, NRN1, DEFA5, ALDH9A1, CLMN, ALDH3A1, RGS10, MT1H, NUDT4, SNAP25, GNPTAB, CXCL12, R3HDM2, ALAD, FABP6, RAD23B, NTS,
PAN2, CTSB, IL2RG, DDHD2, CDH2, REG1B, CARMIL1, CBX7, MYO5C, SERINC5, REG3A, CD27, ITGB3, GM2A, DGKA, ADA2, CCL5, FCN1, NEK2, PITPNA, ARHGAP6, BACH2, PLN, KLHL3, NCAM1,
CYP4F3, MYT1L, TFF1, FAXDC2, CD3E, ZBTB16, TMT1A, RPL36AL, HCK, FKBP11, FKBP1B, SRC, CD38, CMPK1, PRKCB, TSPYL1, TGM2, MUC4, DCUN1D1, PIP5K1B, CPQ, PCP4, AMFR, SRGN, WWOX,
PLCL2, FYB1, ZFP36L2, PITPNC1, SYT1, SLC6A8, SLC44A4, NR3C2, EIF4B, EIF5A, MMP12, XPO7, FECH, CSGALNACT1, SUCLG2, FADS1, MAL, LRP4, RDH11, FIS1, PPP3CA, ZBTB18, AKT3, TXNIP, LEFTY1,
LSM7, NR2F2, SEC61G, MT1G, CD200, REG1A, KCNJ16, AKAP7, IRF4, CEACAM5, MT1X, TXNL4B, PRKACB, PIK3IP1, CPOX, CYFIP2, ITGAE, POU2AF1, SERPINB9, ADD3, CADPS2, GZMK, PEX11A, SORD, SPARC,
IL7R, CSTA, ABHD10, MRTFB, ALDH1A1, FUCA1, STEAP1, RARRES1, DHTKD1, CLCA1, PCDH9, ATP5MC2, PCYOX1L, TRIB2, DMTN, DPEP1, CCDC47, MAFB, RCN1, TMEM158, NFIB, DPYD, PI3, GPD1L, ST6GAL1,
SLC3A1, B4GAT1, DLST, SMC1A, NAP1L3, TMEM255A, MFHAS1, DIRAS3, TMEM106B, TKT, SPINK4, MAGEA6, LCK, XK, EPHB2, PCCB, PRF1, TMX4, SNCA, ALAS2, ZNF226, PRKCA, BCL11A, UCHL1, DEFA6,
MAN1C1, GALNT12, CDC20, CLDN8, ITK, AHSP, NIPSNAP2, TRIM2, PTCH1, ERAP2, TAL1, NETO2, NUCKS1, GOLGA8A, GYPC, CYP1B1, AQP9, TOP2B, GSTP1, CCR2, ZNF652

Down-regulated or lower (246):
TIMP3, TPM4, PAX6, RASGRP3, DDAH1, DDX21, NXN, NPC1, TNNC2, DDIT3, EPHA2, OXTR, FUT1, LIMCH1, HOMER2, RBP4, AZGP1, TNNI2, FTH1, COL9A2, PLK2, CD55, REEP1, FRZB, CAP2,
AK1, RND3, TENT5A, COL3A1, WASHC5, INHBB, SLPI, SCGB2A2, AQP3, MYO1B, FOSL1, SOWAHC, IFIT1, CDA, FOXF2, TSPAN3, OBSL1, PTN, GPX3, SLC75A1, COMP, AMOTL2, TMEM45A, IFI44L, MYOF,
EGR2, MB, THBS2, BYSL, DOCK9, DNAJA3, SPRY4, RBP1, LAPTM4A, PIEZO2, RFTN1, STK26, CYB5R1, PTPRC, IFI44, CCNL1, BST2, RCAN2, LAPTM4B, CLIC5, KLHL41, MMP2, RHOBTB3, LRRC1, SST,
PLEKHM1, RET, RGCC, FBXO2, CPB1, YBX3, PODXL, FST, LUM, PXDN, NR4A2, CXCL10, DDR2, ECM1, PLXND1, AURKB, SNX7, BCAM, CXCL14, PTTG1IP, CD36, TFF2, HSPB8, PPL, IFI6,
GAB2, CNPY3, CADM1, ARHGAP29, CGA, PRSS8, SNAI2, CHI3L1, MYC, MAP7, BEX4, CCT5, CTSV, VPS72, CHAC1, MAN2A1, CRYAB, IFIT3, SIK1, KCNS3, KRT16, SOX9, LIF, PEG10, ACTA1,
POSTN, DUSP10, MEST, ERBB3, CCN2, TTN, MX1, ISG15, SLIT2, HSD17B2, NVL, SLCO4A1, MGLL, ATF3, ADGRF5, PLCXD1, TUFT1, CKM, CTSD, PPP1R15A, DSG1, KRT23, DNAJB2, SEMA3B, ASNS,
LGALS3BP, TNIP2, KRT14, MYBPC2, SUPV3L1, KLF6, KLK5, SCGB2A1, ITPRID2, CCDC68, LPL, PLAAT3, KLK7, PERP, ENPP1, DOK5, TENT4A, TIPARP, LAMB3, CDH11, CLEC2B, LY6E, IFRD1, CALML5, CX3CR1,
EGR1, CST6, STC2, TM4SF1, NFATC3, GBP1, FN1, CCN1, SCGB1D2, NECTIN2, LRRC15, CRCT1, PTP4A3, DLC1, HOMER3, SPATS2L, RTN2, HSPA6, RHOD, AHR, IFI27, AUTS2, MEIS1, ELN, EPS8L2,
SDC4, SERPINB2, CUL4A, HBEGF, CRABP2, MBP, UBR4, IRS1, SLC34A2, KRT7, MFAP2, OLFML2A, GTPBP2, CALR, AGT, TNNI1, TMPRSS3, ASS1, CPE, MYO6, FOLR1, PLPP2, CYB5R2, BHLHE41, MLPH,
PON3, TNNC1, TRIO, ANOS1, LMNA, SMYD3, MTRR, FABP4, FLG, C4BPB, TAGLN, RGS16, FRS2, CYB5A, BMP2, PKP2, HSPA1A, DSP, DUSP5, AGAP1, DUSP11

Set: ACSL6
